BRD-K85606544_HKI-272_SKMEL28_6.0_h_10.0_um
Homo sapiens, Harmonizome dataset LINCS L1000 CMAP Signatures of Differentially Expressed Genes for Small Molecules

Set type: small molecule perturbation
Association: gene-small molecule associations by differential expression of gene following small molecule perturbation
Measurement: gene expression by L1000 assay

Increased expression (79):
- 1060P11.3
- AARS1 (alanyl-tRNA synthetase 1)
- ACAT2 (acetyl-CoA acetyltransferase 2)
- ACKR3 (atypical chemokine receptor 3)
- ARHGEF2 (Rho/Rac guanine nucleotide exchange factor 2)
- ASNS (asparagine synthetase (glutamine-hydrolyzing))
- ATF3 (activating transcription factor 3)
- ATF4 (activating transcription factor 4)
- ATP1B1 (ATPase Na+/K+ transporting subunit beta 1)
- ATP2B1 (ATPase plasma membrane Ca2+ transporting 1)
- CARTPT (CART prepropeptide)
- CCND2 (cyclin D2)
- CEBPG (CCAAT enhancer binding protein gamma)
- CLIC4 (CLIC family member 4)
- CLIC5 (CLIC family member 5)
- COL3A1 (collagen type III alpha 1 chain)
- CPB1 (carboxypeptidase B1)
- CYP51A1 (cytochrome P450 family 51 subfamily A member 1)
- DCN (decorin)
- DDIT4 (DNA damage inducible transcript 4)
- DHCR7 (7-dehydrocholesterol reductase)
- DKK3 (dickkopf Wnt signaling pathway inhibitor 3)
- DOK5 (docking protein 5)
- DPYSL2 (dihydropyrimidinase like 2)
- FADS1 (fatty acid desaturase 1)
- FADS2 (fatty acid desaturase 2)
- FBN1 (fibrillin 1)
- FDPS (farnesyl diphosphate synthase)
- FHL1 (four and a half LIM domains 1)
- FOLR1 (folate receptor alpha)
- GARS1 (glycyl-tRNA synthetase 1)
- GPER1 (G protein-coupled estrogen receptor 1)
- HERPUD1 (homocysteine inducible ER protein with ubiquitin like domain 1)
- HMGCR (3-hydroxy-3-methylglutaryl-CoA reductase)
- HMGCS1 (3-hydroxy-3-methylglutaryl-CoA synthase 1)
- HMOX1 (heme oxygenase 1)
- HPRT1 (hypoxanthine phosphoribosyltransferase 1)
- IGFBP5 (insulin like growth factor binding protein 5)
- IL1R1 (interleukin 1 receptor type 1)
- INSIG1 (insulin induced gene 1)
- ISYNA1 (inositol-3-phosphate synthase 1)
- JUND (JunD proto-oncogene, AP-1 transcription factor subunit)
- KCNE4 (potassium voltage-gated channel subfamily E regulatory subunit 4)
- LDLR (low density lipoprotein receptor)
- LMO3 (LIM domain only 3)
- LUM (lumican)
- MAN1A1 (mannosidase alpha class 1A member 1)
- MAP7 (microtubule associated protein 7)
- MBNL2 (muscleblind like splicing regulator 2)
- MFAP5 (microfibril associated protein 5)
- MSMO1 (methylsterol monooxygenase 1)
- MTHFD2 (methylenetetrahydrofolate dehydrogenase (NADP+ dependent) 2, methenyltetrahydrofolate cyclohydrolase)
- NIBAN1 (niban apoptosis regulator 1)
- NUPR1 (nuclear protein 1, transcriptional regulator)
- PCK2 (phosphoenolpyruvate carboxykinase 2, mitochondrial)
- PCSK1 (proprotein convertase subtilisin/kexin type 1)
- PLSCR3 (phospholipid scramblase 3)
- PRSS21 (serine protease 21)
- PTGS1 (prostaglandin-endoperoxide synthase 1)
- RBPMS (RNA binding protein, mRNA processing factor)
- RGS5 (regulator of G protein signaling 5)
- RHOB (ras homolog family member B)
- SCGB1D2 (secretoglobin family 1D member 2)
- SCGB2A2 (secretoglobin family 2A member 2)
- SERPINA1 (serpin family A member 1)
- SH3BGRL (SH3 domain binding glutamate rich protein like)
- SLC3A2 (solute carrier family 3 member 2)
- SLC7A11 (solute carrier family 7 member 11)
- SLC7A5 (solute carrier family 7 member 5)
- SQLE (squalene epoxidase)
- ST6GALNAC5 (ST6 N-acetylgalactosaminide alpha-2,6-sialyltransferase 5)
- STK26 (serine/threonine kinase 26)
- SULF1 (sulfatase 1)
- TFF3 (trefoil factor 3)
- TMEM97 (transmembrane protein 97)
- TRIB3 (tribbles pseudokinase 3)
- TSC22D3 (TSC22 domain family member 3)
- VEGFA (vascular endothelial growth factor A)
- XBP1 (X-box binding protein 1)

Decreased expression (50):
- AKAP12 (A-kinase anchoring protein 12)
- AKR1B10 (aldo-keto reductase family 1 member B10)
- ALDH1A1 (aldehyde dehydrogenase 1 family member A1)
- ATP6V1D (ATPase H+ transporting V1 subunit D)
- CDKN2C (cyclin dependent kinase inhibitor 2C)
- CHIC2 (cysteine rich hydrophobic domain 2)
- CTSZ (cathepsin Z)
- CXCL1 (C-X-C motif chemokine ligand 1)
- CXCL13 (C-X-C motif chemokine ligand 13)
- DLGAP5 (DLG associated protein 5)
- ELK3 (ETS transcription factor ELK3)
- ERAP2 (endoplasmic reticulum aminopeptidase 2)
- EXOSC4 (exosome component 4)
- GOLGA3 (golgin A3)
- HPGD (15-hydroxyprostaglandin dehydrogenase)
- HS3ST1 (heparan sulfate-glucosamine 3-sulfotransferase 1)
- HSPA8 (heat shock protein family A (Hsp70) member 8)
- HTRA1 (HtrA serine peptidase 1)
- ID3 (inhibitor of DNA binding 3)
- IDH2 (isocitrate dehydrogenase (NADP(+)) 2)
- IGHM (immunoglobulin heavy constant mu)
- KIF20A (kinesin family member 20A)
- KRT18 (keratin 18)
- KRT7 (keratin 7)
- MCOLN1 (mucolipin TRP cation channel 1)
- MTCL1 (microtubule crosslinking factor 1)
- PFKP (phosphofructokinase, platelet)
- PI3 (peptidase inhibitor 3)
- PLA2G2A (phospholipase A2 group IIA)
- PLAC8 (placenta associated 8)
- PLBD1 (phospholipase B domain containing 1)
- PXMP2 (peroxisomal membrane protein 2)
- RARRES1 (retinoic acid receptor responder 1)
- S100A2 (S100 calcium binding protein A2)
- S100A7 (S100 calcium binding protein A7)
- S100A8 (S100 calcium binding protein A8)
- S100A9 (S100 calcium binding protein A9)
- SAA4 (serum amyloid A4, constitutive)
- SERPINB9 (serpin family B member 9)
- SLC16A7 (solute carrier family 16 member 7)
- SLC46A3 (solute carrier family 46 member 3)
- SOX4 (SRY-box transcription factor 4)
- SPRR3 (small proline rich protein 3)
- SRGN (serglycin)
- SRSF6 (serine and arginine rich splicing factor 6)
- TFPI2 (tissue factor pathway inhibitor 2)
- TGM2 (transglutaminase 2)
- TUBB2A (tubulin beta 2A class IIa)
- UPK1B (uroplakin 1B)
- VAMP8 (vesicle associated membrane protein 8)
